K562 BOSUTINIB 100NM 24H
Homo sapiens, Enrichr library Sciplex Drug Perturbation Signatures 2025

Set type: genes differentially expressed after treatment with a drug or compound
Resource: https://jaspar.elixir.no/

Up-regulated or higher (498):
ABCB10, ABCC1, ABCC4, ABHD3, ABHD5, ABO, ACSM3, ACVR1, ADAMTS6, ADAR, ADD2, AGAP1, AGO2, AGO4, AGPAT4, AKAP9, ALAS2, ALDH5A1, ANK1, ANKFY1, ANO10, ANP32B, AOPEP, AP2A1, AP3B1,
APPL2, ARB2A, ARHGAP28, ARID1A, ARID1B, ARID3A, ARID4B, ASAH1, ASAP1, ASH1L, ASH2L, ATAD2, ATAD2B, ATAD5, ATM, ATP11B, ATP5PB, ATP6V1D, ATP9B, ATXN7L1, BAZ2B, BCAS3, BICRAL, BLTP1, BLVRB,
BMPR2, BPTF, BRAF, BRCA1, BSG, BTAF1, BTRC, CA1, CADM2, CALN1, CBFA2T2, CBX5, CCDC32, CD46, CDC42, CDK17, CELSR2, CENPI, CENPK, CLASP1, CMYA5, CNNM2, CNOT10, COL18A1, CPEB1,
CPED1, CPOX, CPQ, CR1L, CREB1, CREBBP, CRPPA, CRTC1, CTCF, CTSB, CTSD, CUL5, CUX1, CYB561A3, CYBRD1, DCAF16, DCAF5, DCAF6, DDB2, DDRGK1, DEK, DENND1B, DENND4A, DENND4C, DHRS3,
DHRS7B, DHTKD1, DIP2A, DLG1, DMD, DMXL1, DNAJC6, DOCK9, DTNBP1, DYNC2I1, EGFL8, EHBP1L1, EIF2AK1, EIF4EBP2, ELF2, ELL2, EMID1, ENOSF1, EPB41, EPG5, ERC1, ERC2, ERMAP, ESPN, EXOC2,
EXOC4, FAM117A, FAM184A, FAM20B, FANCA, FANCL, FAXDC2, FBH1, FBXL17, FBXL20, FCHO2, FCHSD2, FHIT, FKBP8, FLOT2, FLYWCH1, FNBP1L, FOXO3, FOXP1, FRYL, GAB3, GABPB2, GALNT10, GALNT12, GALNT5,
GALNT6, GAPVD1, GATAD1, GDNF, GLYAT, GOLGA2, GPATCH8, GPBP1L1, GPCPD1, GRB10, GTF2IRD1, GYPB, GYPE, H1-10, H2AC6, H2BC8, HAGH, HBA1, HBA2, HBE1, HBG1, HBG2, HBZ, HECTD4, HERC1,
HERC4, HIP1, HLTF, HMBS, HS2ST1, ICA1, ICAM4, IFNAR1, IGF2BP2, IGSF1, IKZF1, IL1R1, IMMP1L, INPP5B, IQGAP2, ITCH, ITGB3BP, JAK2, JARID2, KAT2B, KCNK1, KCNT2, KDM4C, KDM6A, KDM7A,
KEL, KIAA0319L, KIAA1328, KIDINS220, KLHL24, KLHL32, KMT2C, KRIT1, KRT19, LCOR, LGR4, LMAN2L, LMBR1, LMO2, LPGAT1, LRBA, LRRC7, LTBP1, LUC7L, MAP2K5, MAPK1, MAPKAP1, MARCHF8, MARF1, MARK3,
MAU2, MBD5, MBTD1, MDK, MED15, MEF2A, MFSD11, MFSD2B, MICU1, MIDN, MIMS2, MINDY2, MITF, MKLN1, MOB1B, MON1B, MON2, MRC2, MTHFR, MXD4, MYO18B, MYO9A, MYO9B, N4BP2L2, NAPEPLD,
NBAS, NCOA1, NCOA2, NEB, NEBL, NETO2, NFE2, NPL, NPRL3, NR2C2, NSD3, NSMCE2, NT5DC1, NUSAP1, OAT, OGA, OSBP2, OSBPL10, OSBPL5, PACS1, PARD3, PAXBP1, PBRM1, PCBP2, PCCB,
PCDH9, PCGF3, PCM1, PCNT, PCSK6, PCYOX1, PDE3B, PHC3, PHYKPL, PICALM, PIGM, PIGU, PIK3CA, PIP4K2A, PIP5K1B, PKN2, PLA2G12A, PLCB1, PLD3, PNISR, POLA1, POLK, PPARA, PPHLN1, PPIL2,
PPP1R12A, PPP1R21, PPP2R5C, PPP2R5E, PRIM1, PRIM2, PRKD2, PRKN, PRMT2, PRR5, PSTPIP2, PTH2R, PTK2, PTPN4, PUM2, PURA, RAB2A, RAB3IP, RAB40C, RABGAP1L, RAD17, RAPGEF2, RASA2, RB1CC1, RBBP4,
RBM39, RELN, RERG, RESF1, RFX7, RHAG, RHCE, RHD, RHOT1, RICTOR, RNASE3, RNF10, RNF111, RNF115, RNF138, RNF19A, RNF214, RNF215, RNF216, RNF217, RORA, RPAP2, RPL13A, RPL18, RPL32,
RPS11, RPS2, RPS21, RPS6KC1, RSF1, RSRP1, RTN4, SCAPER, SCIN, SCMH1, SFMBT2, SHLD1, SIK2, SIL1, SIMC1, SLC12A6, SLC22A4, SLC25A21, SLC25A37, SLC2A1, SLC2A13, SLC30A10, SLC39A8, SLC44A2, SLC44A5,
SLC4A1, SLC7A11, SLC9A8, SLC9B1, SLCO1A2, SLF1, SMC5, SMG6, SMIM44, SNAP29, SNX27, SNX6, SPATS2, SPECC1, SPG11, SPPL2A, SPTA1, SPTB, SREBF2, SSBP3, SSH1, SSX2IP, ST3GAL2, ST8SIA6, STAM,
STIM1, STIM2, STRADB, STRN, STX5, STYXL1, SUGP2, SUMF1, SYCP2, SYDE2, TAC4, TAF12, TANC2, TANGO2, TANK, TBC1D5, TBK1, TCF3, TCF7L2, TDG, TELO2, TESC, TET1, TFR2, TFRC,
TLCD4, TLK1, TLN1, TM9SF3, TMEM120B, TMEM135, TMEM164, TMEM63A, TMEM63B, TMOD1, TMT1A, TMTC3, TNFRSF1B, TNK2, TNRC6B, TOP2B, TOP6BL, TP53BP2, TPGS2, TRA2A, TRIM24, TRIM33, TRIM56, TRIP12, TRPM7,
TSPAN32, TSPAN5, TTBK2, TTC17, TTC3, TUBGCP3, TUT4, TXNDC16, UBA3, UBAP1, UBB, UBE2H, UGCG, UIMC1, UPF2, UROS, USP33, USP9X, UXT, VPS13B, VPS13D, VPS41, VPS45, VWDE, WBP1L,
WDTC1, WIPF3, WNK1, WRN, WSB1, WWOX, XKR3, XRN1, YPEL1, ZBTB20, ZC3H6, ZDHHC14, ZER1, ZFAND3, ZFPM1, ZNF207, ZNF431, ZNF440, ZNF586, ZNF609, ZNF627, ZNF638, ZSWIM5

Down-regulated or lower (500):
AAGAB ABCA3 ABHD2 ACACA ACTG1 ACTN4 ADAM10 ADAMTS14 ADAMTS3 ADGRB3 ADGRE5 ADGRV1 AFF1 AFG2A AGO3 AGPS AHI1 AIG1 AK1 ALDH1A2 AMOTL1 ANGPT1 ANKRD11 ANKS6 ANLN
ANTXR2 ARFGEF1 ARFGEF2 ARHGAP21 ARHGAP6 ARL15 ASPH ASPM ATAD3A ATG7 ATP2A2 ATP2B1 ATP5F1B BACH2 BAZ1B BBX BCL2L1 BCR BIRC6 BMP2K BRI3BP BRIP1 BTBD1 BZW2 CALR
CALU CAP1 CAPRIN1 CAPZB CARD11 CAVIN1 CBFA2T3 CBL CCDC12 CCDC57 CCDC6 CCDC88A CCNY CCT3 CCT5 CD2AP CDC42BPA CDCP1 CDKAL1 CELF2 CEP170 CEP350 CFAP161 CFH CHD1
CHD4 CKAP5 CLIC1 CLINT1 CLNS1A CMIP CMSS1 CNKSR3 CNOT1 COA1 COMT COX5B CPEB4 CRKL CSE1L CSNK2A2 CUL1 CWC22 CYRIB DAPK1 DCHS2 DDX10 DDX50 DDX56 DHCR7
DHX9 DIAPH1 DIP2B DLK1 DNAJA3 DNAJC1 DNAJC2 DOCK11 DOCK2 DRC8 DYNC1H1 ECPAS EEA1 EHBP1 EIF2B3 EIF3H EIF3I EIF4E EIF4G1 EIF4G3 EIF5AL1 EIF5B ELAPOR2 ELOF1 ENO1
ERI1 ESRRB ESYT1 EVL EYA3 EZH2 F2RL3 FAF1 FAM13B FARSB FBXL13 FDPS FGF13 FKBP5 FLNA FLNB FNBP4 FNDC3B FOXJ3 FTL FTO FUS G3BP1 GAB2 GABRE
GABRG3 GAPDH GATA2 GBE1 GCN1 GFOD1 GMPS GNAQ GNB1 GNGT1 GNL2 GNPDA1 GOLGA4 GRAP2 GSE1 H3-3B HACD3 HEATR1 HECTD1 HM13 HNRNPC HNRNPD HNRNPF HNRNPU HP1BP3
HSP90AA1 HSP90AB1 HSP90B1 HSPA4 HSPA5 HSPA9 IARS1 IGF2BP1 IGF2BP3 ILRUN IMMP2L INO80 IPO7 IPO9 IQGAP1 ITPR1 KAT6A KAZN KCNQ5 KHSRP KIAA1958 KIF13A KIF14 KIF2A KIFC3
KLHDC10 KMT2A KNL1 KPNB1 KRT8 KSR1 LAPTM4B LARP4B LARS2 LBR LDHA LDLR LDLRAD3 LIMS1 LIN28B LIN9 LMNB1 LOC112694756 LONP1 LRIF1 LRP12 LRPPRC LRRC8B LUZP1 LYN
LYPLA1 LYRM4 MACF1 MAML2 MAP1B MAP2K1 MAP2K2 MAP3K5 MAP4 MAP4K4 MARCHF6 MAST2 MAZ MBNL1 MBNL2 MBOAT7 MCAM MCU MDH2 MDN1 MED12 MEF2C METTL16 MGAT5 MKI67
MLXIP MRPS27 MRTO4 MSI2 MSN MTFR1 MTHFD1L MUSK MYB MYCBP2 MYO19 MYO3B NAA15 NAA25 NAA50 NARS2 NAV1 NCAM2 NCOA3 NF1 NFATC3 NFE2L2 NFIA NIPBL NLK
NLN NMT1 NMU NOL8 NOL9 NOLC1 NOP58 NPEPPS NPM1 NQO2 NR2F2 NR6A1 NUCB1 NUDCD3 NUP107 NUP205 NUP210 NUP214 NUP98 OCIAD1 OLA1 OSBPL3 OXCT1 P2RX1 P4HB
PA2G4 PABPC1 PAFAH1B1 PCED1B PDCD11 PDLIM5 PHACTR2 PHTF2 PIBF1 PIF1 PIK3CB PLCL1 PNPT1 POLE2 POLR2E POM121C POTEF PPARGC1B PPIG PPM1G PPP1R9B PPP2R2A PPP6R2 PRAME PRKCA
PRKCB PRKDC PRMT5 PROC PRPF40A PRR16 PRRC2C PSME4 PTGES2 PTGES3 PTPN12 PTPN7 PTPRC PUM3 PUS7 QSER1 R3HDM1 RAB11FIP1 RAB31 RAI14 RANBP9 RAP1B RASSF3 RBBP6 RBFOX2
RBM15 RBM28 RBMX RCC1 RCOR1 RCSD1 RDH11 RERE REV3L RFWD3 RFX2 RHBDD2 RHOA RHOBTB3 RHOH RNF157 RNF24 RNGTT RPL22 RPL7L1 RPLP0 RPLP2 RPRD2 RPS5 RPS8
RRAS2 RUNX1 RUVBL2 SACK1A SAE1 SAFB2 SAMSN1 SBNO1 SCAND3 SCD SCFD2 SCG3 SCN9A SELENOI SENP6 SEPTIN11 SERBP1 SETX SFPQ SFSWAP SKI SLAIN2 SLC16A1 SLC19A1 SLC20A1
SLC20A2 SLC2A3 SLC38A1 SLC39A11 SLC6A6 SLTM SMAD3 SMARCA4 SMARCC1 SMCHD1 SMG1 SMYD3 SND1 SORBS1 SORT1 SPTBN1 SRGN SRMS SRPK1 SRPK2 SRRM1 SRRM2 SSBP2 ST6GAL1 STAT3
STAT5A STK24 STK4 STON2 STXBP5 SUPT3H SUSD1 SZRD1 TACC1 TAOK3 TASOR2 TBC1D14 TGFB1 TGFBR1 TIMM17A TIMP1 TMEM181 TMEM209 TMEM41B TNFAIP8 TNIK TNPO1 TOMM20 TOMM70 TOP2A
TPI1 TPST2 TPX2 TRAP1 TRIM27 TSC22D2 TSEN2 TUBB TXNRD1 TYW1 U2SURP UBA6 UBE2D3 UBE2E1 UBE2G1 UBE2G2 UBE2L3 UBE2N UBE3D UBR3 UBR4 UCK2 UNC13D UQCRH URB1
URB2 URI1 USP6NL UTP20 VARS1 VASP VCL VIM VPS72 WAC WARS1 WDR33 WDR62 WT1 XPO1 XPR1 XRCC5 YARS1 YDJC YES1 ZBTB38 ZMYM4 ZNF106 ZNF175 ZNF562
